# CPC014 VCAP 6H-e3380-10.0

Organism: Homo sapiens
Source: Enrichr library LINCS L1000 Chem Pert
Set type: genes differentially expressed after treatment with a drug or compound
Resource: https://clue.io/

Up-regulated or higher (42):
ACOX3, AICDA, ANKRD34C, ATP2B1, ATXN10, B9D2, BTBD7, C11orf71, CAPRIN1, CCDC59, CCR1, COX7A2, DHX38, FGFR3, GTF2E2, GYG2, HTR3A, IFT81, ITPR1, KCND3, KCNK1, KCTD12, KIF5C, LPCAT4, NFIB,
NR4A2, NRP1, PIGF, PLEKHH3, PRCP, PRDM4, RAP1GDS1, REX1BD, SKIC2, TCF12, TMCO1, TWF2, UBR7, USP6NL, WNT7A, XBP1, ZNF821

Down-regulated or lower (43):
- GPR161 (G protein-coupled receptor 161)
- PSMG1 (proteasome assembly chaperone 1)
- DNAJC4 (DnaJ heat shock protein family (Hsp40) member C4)
- FBXO11 (F-box protein 11)
- CRY2 (cryptochrome circadian regulator 2)
- EGFR (epidermal growth factor receptor)
- STAT5B (signal transducer and activator of transcription 5B)
- DECR2 (2,4-dienoyl-CoA reductase 2)
- UTP25 (UTP25 small subunit processome component)
- GSTZ1 (glutathione S-transferase zeta 1)
- ATXN7L1 (ataxin 7 like 1)
- CTSD (cathepsin D)
- TRAPPC6A (trafficking protein particle complex subunit 6A)
- DEGS1 (delta 4-desaturase, sphingolipid 1)
- ASB1 (ankyrin repeat and SOCS box containing 1)
- ATP2C1 (ATPase secretory pathway Ca2+ transporting 1)
- DKC1 (dyskerin pseudouridine synthase 1)
- APEH (acylaminoacyl-peptide hydrolase)
- ZNF586 (zinc finger protein 586)
- OXCT1 (3-oxoacid CoA-transferase 1)
- LINC01565 (long independently transcribed non-coding RNA 1565)
- LYRM1 (LYR motif containing 1)
- MYL9 (myosin light chain 9)
- MPC2 (mitochondrial pyruvate carrier 2)
- DCAF6 (DDB1 and CUL4 associated factor 6)
- PSME2 (proteasome activator subunit 2)
- CRYBB1 (crystallin beta B1)
- GTF2A2 (general transcription factor IIA subunit 2)
- DYNC2LI1 (dynein cytoplasmic 2 light intermediate chain 1)
- SMNDC1 (survival motor neuron domain containing 1)
- GRM8 (glutamate metabotropic receptor 8)
- CACNA1I (calcium voltage-gated channel subunit alpha1 I)
- IGHM (immunoglobulin heavy constant mu)
- ACACA (acetyl-CoA carboxylase alpha)
- HLA-DMA (major histocompatibility complex, class II, DM alpha)
- CHIC2 (cysteine rich hydrophobic domain 2)
- CREBL2 (cAMP responsive element binding protein like 2)
- NOSIP (nitric oxide synthase interacting protein)
- FANCI (FA complementation group I)
- IPO7 (importin 7)
- RAB27A (RAB27A, member RAS oncogene family)
- DSCR4 (Down syndrome critical region 4)
- PSMC6 (proteasome 26S subunit, ATPase 6)
